# ITPR1 knockdown 96h HT29

Organism: Homo sapiens
Source: Enrichr library L1000 Kinase and GPCR Perturbations
Set type: genes differentially expressed after knockdown, knockout, mutation or overexpression of the named gene
Resource: https://clue.io/

Up-regulated or higher (300):
A4GNT ABCC5 ABHD11 ABI2 ACTG1 AGO4 ALOX15 ANGEL1 AOC4P AP3D1 AP5S1 APBA3 ARAP1 ARHGAP33 ARHGEF12 ARRB1 ASAP1-IT1 ASIC1 ATAD5 ATG2B ATP5MC2 ATP8A2 ATP9A ATP9B ATXN3
BAZ1A BCL9 BEST1 BRINP2 BTN1A1 BTRC C8A C9 CADM4 CASP9 CBLB CBR3 CCDC7 CD302 CD37 CD3G CDC123 CDK19 CDKL3 CDKN2D CHPF2 CHRNA6 CHST11 CLCA2 COMMD4
COX7C CPEB3 CPSF4 CRY2 CST3 CT55 DAP3 DCAF4 DDX49 DHDDS DNAAF5 DNAJC16 DNM1 DRG2 E2F2 EBLN2 EIF2S2 EIF4EBP1 ENTPD4 ERBB3 F9 FAM3A FAM89B FAM90A1 FASTK
FER1L4 FGF20 FKSG49 FLJ20712 FLNB FNDC4 FOXD2 FOXN3 FSCN3 FTSJ1 FXR2 GALNT12 GALNT2 GAPDH GAS7 GBX1 GDI2 GKN1 GNA11 GNB1L GNL3 GOSR1 GPAA1 GPATCH3 GPSM3
GSTM2 H6PD HCFC1 HCFC2 HCG4B HEMK2 HLA-DQB1 HOMER2 HRG HRH4 HSPBAP1 HTT IFNA7 IL21R ITGAM ITIH1 KANSL3 KCNA2 KCNAB3 KDM4B KDM8 KIF21B KIZ KLHL3 KRT37
KRT38 KRTAP1-1 LAGE3 LINC02249 LOC100129361 LOC339290 LOC440792 LRRC31 LTBP2 LTBR LUZP4 MAMLD1 MAP2K5 MASP2 MBL1P MC3R MCTS1 MED12 MEPE METRN MIR22HG MITF MLH3 MMP24 MMP27
MON2 MOS MOSPD3 MPHOSPH10 MRPL52 MRPS31 MTHFD2 MTMR8 MX1 MXD4 MYO15A MYO5A MYO6 NAA38 NAP1L2 NARF NDUFB3 NDUFS8 NDUFV1 NENF NF1 NGLY1 NHP2 NME5 NOL8
NR4A1 NR6A1 NSUN3 NUMB NUP88 OCRL OPRK1 OR12D3 P2RY4 PACRG PACS2 PAICS PANK4 PCDHA3 PCDHB11 PCNX2 PCTP PFKFB2 PHF8 PIM2 PIN4 PLS1 PMVK PNMA3 POLG
POLR2J4 POLR3B POP7 POU3F1 POU3F2 PPFIBP2 PPM1A PPP6R1 PRDM13 PROS1 PTPN14 PTPN6 PYHIN1 RAB26 RAB35 RAB4B RALGPS2 RANBP17 RBM25 RDH16 REL RGS6 RHEB RIN3 RINT1
RNMT RPGRIP1 RPL13P5 RPL15 RPL26 RPL39L RPL6 RPLP2 RPS6 SAP30L SATB2 SAYSD1 SCAND2P SCIN SCN10A SEC24A SEC31A SEMA4F SERPINF2 SETDB1 SGCD SH2B1 SH2D3C SHPK SKIC2
SLC17A9 SLC1A4 SLC25A44 SLC39A2 SOSTDC1 SSR4 STARD8 STEAP1B STOML1 SUGP2 SULT1C2 SUMO2 SUSD6 SYNRG SYT12 TAAR5 TAOK3 TAT TBC1D10B TBK1 TEX15 TEX264 TF TIMM17A TMEM161A
TMEM231 TMEM8B TMT1A TNN TRADD TRAPPC10 TTF1 TXNL1 U2AF2 UBAP2L UQCC1 USP32 VPS13D VPS50 WDR59 XPO6 YBX3 YTHDC1 ZFP30 ZFR2 ZNF286A ZNF337 ZNF446 ZNF480 ZNF574

Down-regulated or lower (300):
ACTR3B, ACVR2A, ADAM3A, ADAMTS12, AFF4, AGMAT, AMOTL2, ANKRD27, ANTXR1, ANXA2, AREG, ARHGAP28, ARHGEF15, ARL3, ARR3, ASMTL-AS1, ATP1B1, ATP1B3, ATP2B3, BICRAL, BOK, BPNT1, BTNL2, C3orf36, C5AR2,
CACYBP, CASP5, CASR, CBLC, CCDC25, CCDC81, CCNK, CD40LG, CDH17, CDK5R2, CDX4, CFP, CHML, CHPF, CHRND, CIC, CMA1, COIL, COLQ, COQ6, CORO1C, CRHR2, CRYBG2, CSRNP3, CTAGE11P,
CTDP1, CTRC, CTRL, CYP17A1, DHX16, DKFZP434C153, DNAAF1, DNAJC6, DNAJC8, DOCK5, DR1, ELOA2, ENPEP, ENTPD5, EPB42, EPO, ERBB2, ERV3-2, ESRRB, FAAP24, FABP4, FAM76A, FBXW10B, FCAR, FLJ11292,
FOS, FOXM1, FRMPD4, FXN, FXYD7, GADD45GIP1, GBA3, GFRA2, GK2, GLB1L, GLP2R, GLYAT, GNA13, GNPDA1, GPKOW, GPR135, GPR52, GRM8, GSC2, GTF3C2, GTPBP10, GUCY1B1, H2AC18, H2BC3, H3-4,
H4C13, H4C4, HCG4, HCN2, HERC4, HEXB, HLA-F-AS1, HNRNPU, HOXB2, HR, HTR1D, HTR7, HUS1, HYAL4, ICMT, IFNA10, IGFBP2, IL25, IL33R, IL4, IMPACT, IMPG2, INS, ITFG1, JMJD1C,
KCNG1, KCNJ3, KCNJ5, KCNJ6, KCNK13, KCNQ1DN, KCNQ4, KLHL11, KLRD1, KRT35, LINC00474, LMAN1L, LOC100130331, LOC100130741, LOC100287483, LOC257152, LOC441601, LRIT1, LRRN2, LY6G6E, MAPK1, MCF2L, MDFI, MED13, MED31,
MGAT5, MPZL2, MRPL40, MSH4, MTNR1A, MYRF, NAALADL1, NAT8, NCR2, NDOR1, NDUFAF7, NEMP1, NEUROG3, NOSIP, NPDC1, NPEPL1, NPY4R, NRXN3, NT5DC2, OPRL1, OPRM1, OR3A1, OTOF, OTOR, OTUD7B,
PAGR1, PAQR5, PBOV1, PCDHB17P, PCDHB8, PDGFB, PDZD7, PEX13, PGAP4, PILRA, PLAC4, PLPPR3, PNLIP, POU6F2, PPM1G, PPP1R3A, PPP2CA, PPY, PRAMEF12, PRDM11, PRIM2, PRKD2, PSMB2, PSORS1C1, PTGER1,
PVT1, RAB21, RAI1, RBBP9, RBM12B-AS1, RGS7, RPS29, RPS3A, RS1, RTN4, RXRG, RYBP, S100A1, SBSPON, SDF4, SEMA6D, SEMG1, SEMG2, SFSWAP, SGF29, SIGIRR, SIGLEC8, SLC12A5, SLC13A1, SLC14A2,
SLC16A10, SLC22A8, SLC25A13, SLC25A42, SLC27A6, SLC28A1, SLC35B1, SLC5A2, SLC6A7, SMC3, SMC4, SNAP23, SNCG, SPATS2, SPATS2L, SPDEF, SPIN1, SPTBN4, STK38L, STMN3, STX7, SURF1, TAAR3P, TARBP2, TBC1D15,
TBC1D22B, TCTN1, TESPA1, TEX12, TEX13A, TEX13B, TEX28, TEX30, THRA, TIA1, TLX2, TMEM248, TMEM40, TMEM50A, TMF1, TNFRSF21, TNFRSF9, TNP2, TOPBP1, TPSD1, TPT1P8, TRIM31, TRIM58, TRMT61A, TRPC2,
TSKS, TSN, TSPAN12, TSPO2, TSPY1, TUB, TUBA3C, TULP3, VIPR2, VPS13A, VPS53, VSIG10, VSIG4, WSB2, XAB2, XIAP, ZDHHC17, ZKSCAN8, ZNF124, ZNF180, ZNF208, ZNF613, ZNF821, ZSCAN12, ZXDB
